Gene list: ZMYM2
Species: Homo sapiens
Database: Harmonizome dataset CM4AI KOLF21J CRISPRi Gene Perturbation Atlas
Description: zinc finger, MYM-type 2. The protein encoded by this gene is a zinc finger protein that may act as a transcription factor. The encoded protein may be part of a BHC histone deacetylase complex. Translocation of this gene with the fibroblast growth factor receptor-1 gene (FGFR1) results in a fusion gene, which may be a cause of stem cell leukemia lymphoma syndrome (SCLL). Several transcript variants encoding the same protein have been found for this gene. [provided by RefSeq, Jul 2010] (NCBI Entrez Gene Database, 7750)
Set type: gene perturbation
Association: gene-gene perturbation associations by differential expression of gene A following perturbation of gene B
Measurement: gene expression by RNA-seq

Increased expression (203):
EGFL6, ASB12, TUBB1, TRPV3, ABCG4, NOTUM, C1orf146, MS4A18, LEFTY1, TYRP1, KCNJ9, IL17RC, PLIN1, SPINK6, FGL2, INSM2, PGBDF, CYP4A11, SKOR1, LRRC52, TTLL8, BRCA1, NPIPA8, SNAI2, DHRS3,
GRM7, GALP, R3HDML, SSX3, ANXA8, PPP1R3G, CYP4B1, RNASE6, CENPM, GPR107, NMNAT3, FN1, PTGS2, MYO1A, CYP7A1, NMUR1, SLC22A7, GABRG2, SLC26A4, OR1R1, ASB5, MYPN, ARMCX5-GPRASP2, GATA6, SLC22A8,
SYT15, GPR85, OR10AG1, RHCG, ACER1, TAS2R60, CIBAR2, SEPTIN12, TMEM225B, CEP20, GARIN5A, CRACDL, BTBD8, DDC, TAS1R1, ATP2B3, CCR9, PVRIG, WEE2, NTRK2, CFHR3, HRH1, CD93, MYBPHL, NR1H4,
OR5H6, ACTL10, PCDHA2, GJD2, FAS, APOBEC4, C10orf67, CD79A, DMP1, SVEP1, RHOXF2, FAM167B, CNTF, WFDC5, KCNF1, ODF1, RSPH10B, C2CD4B, FOXE3, LMOD2, P2RY13, ERICH6B, KLRG1, SUPT20HL1, CLDN34,
CTAGE4, PTGIR, HSPA1A, KLF1, DRD3, KLF2, ASIC4, KLK15, CFAP47, CD27, MOS, LGALS14, GBX2, LRRN4, ZNF835, MZB1, GSDMC, PGR, PRTN3, PRPH, SAMD7, TBX1, ANTXRL, PIP, SYNGR4,
DLX3, PEX11G, PHACTR3, MRLN, KRTAP5-11, NUTM2F, AKR1B15, ABCA13, DNAJC22, PRSS50, APOE, FBXO39, PTPRZ1, CHRFAM7A, AMER2, FUT5, LYZL1, CNPY1, PTPN7, DUOXA1, OR3A1, CHRM1, TMX3, PYGL, CYC1,
RRP15, DNAH10, SV2C, FKBP8, DNAJC5G, S100Z, RAD51AP1, SNCB, DAPK2, PDSS1, NMRK2, DAPK3, HNRNPL, SPRED3, FZD7, ATXN10, CLPB, INO80C, CKLF, TAB2, PCDHGA10, SPPL2B, NDUFS3, ATP6V0A1, USP40,
NUAK1, STAT6, PLEKHD1, ANKRD23, KLRG2, ACOT2, IGFBP3, SLC41A1, SLC26A2, EMX1, PSMA2, SGSH, TMED5, GPAT4, CCS, ASAH2B, USP37, HPS3, MRPS28, MICU1, ALG9, HYPK, C19orf33, BCL2L10, CCDC180,
HRH2, OMD, RNF181

Decreased expression (114):
- P2RX7 (purinergic receptor P2X 7)
- MRPL42 (mitochondrial ribosomal protein L42)
- CCND2 (cyclin D2)
- PLEKHN1 (pleckstrin homology domain containing N1)
- GLYATL2 (glycine-N-acyltransferase like 2)
- TUBA4B (tubulin alpha 4b)
- PROSER3 (proline and serine rich 3)
- SEMA7A (semaphorin 7A (JohnMiltonHagen blood group))
- CDHR1 (cadherin related family member 1)
- HDAC9 (histone deacetylase 9)
- GRIA3 (glutamate ionotropic receptor AMPA type subunit 3)
- ESYT3 (extended synaptotagmin 3)
- EIF2B5 (eukaryotic translation initiation factor 2B subunit epsilon)
- PAFAH1B1 (platelet activating factor acetylhydrolase 1b regulatory subunit 1)
- ETFBKMT (electron transfer flavoprotein subunit beta lysine methyltransferase)
- USP10 (ubiquitin specific peptidase 10)
- SUSD4 (sushi domain containing 4)
- CGN (cingulin)
- SERPINE1 (serpin family E member 1)
- C22orf23 (chromosome 22 open reading frame 23)
- NONO (non-POU domain containing octamer binding)
- INTS1 (integrator complex subunit 1)
- LNP1 (leukemia NUP98 fusion partner 1)
- GALNT17 (polypeptide N-acetylgalactosaminyltransferase 17)
- STON2 (stonin 2)
- KCNH8 (potassium voltage-gated channel subfamily H member 8)
- CD47 (CD47 molecule)
- PODXL (podocalyxin like)
- PUM1 (pumilio RNA binding family member 1)
- KMT2E (lysine methyltransferase 2E (inactive))
- GPC6 (glypican 6)
- CCNA1 (cyclin A1)
- CYB5R1 (cytochrome b5 reductase 1)
- SKIDA1 (SKI/DACH domain containing 1)
- USP39 (ubiquitin specific peptidase 39)
- CALD1 (caldesmon 1)
- CCDC78 (coiled-coil domain containing 78)
- RBX1 (ring-box 1)
- DTNA (dystrobrevin alpha)
- CDC25C (cell division cycle 25C)
- NXPH3 (neurexophilin 3)
- HGF (hepatocyte growth factor)
- GATA3 (GATA binding protein 3)
- CCNB3 (cyclin B3)
- AIFM3 (AIF family member 3)
- DLK1 (delta like non-canonical Notch ligand 1)
- GABRA4 (gamma-aminobutyric acid type A receptor subunit alpha4)
- PCK2 (phosphoenolpyruvate carboxykinase 2, mitochondrial)
- COL20A1 (collagen type XX alpha 1 chain)
- CHAMP1 (chromosome alignment maintaining phosphoprotein 1)
- GLYATL1B (glycine-N-acyltransferase like 1B)
- COQ8B (coenzyme Q8B)
- FGF23 (fibroblast growth factor 23)
- ZNF503 (zinc finger protein 503)
- CFAP99 (cilia and flagella associated protein 99)
- ANGPTL8 (angiopoietin like 8)
- PIRT (phosphoinositide interacting regulator of transient receptor potential channels)
- HSPA8 (heat shock protein family A (Hsp70) member 8)
- MAGI2 (membrane associated guanylate kinase, WW and PDZ domain containing 2)
- CFAP45 (cilia and flagella associated protein 45)
- GARIN1A (golgi associated RAB2 interactor 1A)
- CELA2A (chymotrypsin like elastase 2A)
- LRRIQ4 (leucine rich repeats and IQ motif containing 4)
- GGN (gametogenetin)
- GNG8 (G protein subunit gamma 8)
- SIAH3 (siah E3 ubiquitin protein ligase family member 3)
- TGM7 (transglutaminase 7)
- APBB1IP (amyloid beta precursor protein binding family B member 1 interacting protein)
- LAMP5 (lysosome associated membrane protein 5)
- CDK20 (cyclin dependent kinase 20)
- ALOX15B (arachidonate 15-lipoxygenase type B)
- DSC2 (desmocollin 2)
- IL17B (interleukin 17B)
- IL12A (interleukin 12A)
- XIRP2 (xin actin binding repeat containing 2)
- SPAG6 (sperm associated antigen 6)
- NAA25 (N-alpha-acetyltransferase 25, NatB auxiliary subunit)
- NPPA (natriuretic peptide A)
- PSRC1 (proline and serine rich coiled-coil 1)
- CD36 (CD36 molecule (CD36 blood group))
- ASCL5 (achaete-scute family bHLH transcription factor 5)
- DRD2 (dopamine receptor D2)
- HACL1 (2-hydroxyacyl-CoA lyase 1)
- DNAJC21 (DnaJ heat shock protein family (Hsp40) member C21)
- LEAP2 (liver enriched antimicrobial peptide 2)
- PHLDB2 (pleckstrin homology like domain family B member 2)
- TRPC5 (transient receptor potential cation channel subfamily C member 5)
- NIPAL3 (NIPA like domain containing 3)
- RGPD5 (RANBP2 like and GRIP domain containing 5)
- DNASE1 (deoxyribonuclease 1)
- GNG12 (G protein subunit gamma 12)
- NAV2 (neuron navigator 2)
- GNG7 (G protein subunit gamma 7)
- KLK10 (kallikrein related peptidase 10)
- MMUT (methylmalonyl-CoA mutase)
- B4GALT5 (beta-1,4-galactosyltransferase 5)
- ZNF655 (zinc finger protein 655)
- RAP1GDS1 (Rap1 GTPase-GDP dissociation stimulator 1)
- BEST2 (bestrophin 2)
- KLHDC8A (kelch domain containing 8A)
- EXOSC7 (exosome component 7)
- UBE2J2 (ubiquitin conjugating enzyme E2 J2)
- PLIN3 (perilipin 3)
- BATF3 (basic leucine zipper ATF-like transcription factor 3)
- PPP1R13B (protein phosphatase 1 regulatory subunit 13B)
- KIF11 (kinesin family member 11)
- LCK (LCK proto-oncogene, Src family tyrosine kinase)
- FTH1 (ferritin heavy chain 1)
- TIMM29 (translocase of inner mitochondrial membrane 29)
- SFRP1 (secreted frizzled related protein 1)
- STX4 (syntaxin 4)
- TMEM237 (transmembrane protein 237)
- CEP295 (centrosomal protein 295)
- RPS4X (ribosomal protein S4 X-linked)
